# Azauridine-1500 mg/kg in CMC-Rat-Kidney-1d

Organism: Rattus norvegicus
Source: Enrichr library DrugMatrix
Set type: genes differentially expressed in rat or human cells and tissues after a compound
Resource: https://ntp.niehs.nih.gov/drugmatrix/

Up-regulated or higher (307):
Pmm2, Ndel1, Ntmt1, Mal2, Tmem205, Prdx1, Prps1, Agtrap, Grhpr, C1qbp, Gdf15, HIAT1, Trappc2, Pyroxd2, Dram2, Aph1a, Tmem51, Rhoc, Tsen34, Tns1, Sdcbp, RGD1561181, Phb2, Atp6v0b, Atp5mc3,
Grn, Emc3, Ctsd, Ywhah, Sdhd, Dcxr, Selenop, RGD1564906, Trappc1, Isoc2b, Wbp2, Stx7, Elavl3, Tomm22, Myadm, Ctdsp1, Fstl1, Ugdh, Tuba1b, Tgm2, Hspa8, Stard7, LOC100125365, Cpt1a, Cpq,
Zfp354a, Ccl2, Ubl3, Atp6v1h, Sec11a, Calm2, Gnptg, Glmp, Apoe, Sat2, Btg2, Eif2s1, Akr1b15, Ednrb, Tmlhe, Dynll2, Snrpb, Ing4, Bri3, P4hb, Wdr83os, Slc25a4, Fos, Prc1, Ddx24,
Atp6v1a, Isg20l1, Mrps25, Cul3, Mrpl15, Pgcka1, Ddx6, Hnrnpa1, Nudt16l1, Erlin1, Txn1, Slc25a10, Eml2, Gpha2, Src, Acss2, Sptbn1, Atp6v1c1, Hsbp1, Ciapin1, Tpt1, Pah, Palm2akap2, Lzts2, Atp6v1c2,
Dnpep, Rufy1, Sparc, Fads1, Atp5f1a, Uhrf2, Gars1, Rpl6, Id3, RGD1563521, Dlc1, Epcam, Rps3a, Mmp9, Triobp, Ces1c, Atp5mc2, Stmn1, Col6a3, Tmem176a, Akr1b1, Kansl2, Oxa1l, Retsat, Psmd11,
Dmgdh, Tst, G0s2, Tspan3, Sfrp2, Cuta, Ubl4a, Rhot1, Rab11b, Psmd4, Taldo1, Echs1, Podxl, Laptm4b, Arid2, Dus1l, Bnip3l, Ppp3r1, Slco4a1, Hspb6, Slc25a45, Timm23, Nedd4, Plau, Cdc5l,
Lrpap1, Eif2s2, Bckdhb, Cisd1, Cdkn2c, Gdi2, Tubb5, Rnf10, Atp5f1c, Adprs, Apcs, Dhrs1, LOC120102456, Psma1, Fmo3, Mif, Rps8, Osgin1, Txnip, Ctsc, LOC100910973, Gstt3, Tpm4, Trim28, Bdh2,
Zfp36l1, Plpbp, Furin, Mrps5, Eef1b2, Nit1, RT1-Da, Acta2, Iah1, Ndufa3, Plekhb2, Jun, Maf1, Rad23b, Raly, Cx3cl1, Park7, Lypla2, Herpud1, Ap2m1, Manba, Pdk2, Ndufs7, Rbpms2, Ddx1,
Agxt2, Igfbp3, Cstb, Sf3b2, Glb1, B3GNT1, Glod5, Itpa, Pcbp1, Slc22a18, Eci3, Lamp2, Egln1, Mbd3, Cd74, Slc25a3, Lamp1, Dpp7, C20h6orf136, Pkig, Banf1, Sertad1, C13h1orf115, Btf3, Tmbim6,
Adamts1, Ube2f, Mllt6, Ndufb11, Clp1, Gclc, Acsl4, Srrm2, Auh, Fbxo9, Use1, Slc27a2, Npm1, Uap1l1, Lamtor1, C19h1orf198, Tcp1, Tmem147, Abhd14b, Fbp1, Klk1b3, Sumo3, Pcna, Pacc1, Hrg,
Pdia3, Eln, Arl1, Crb3, Depp1, Pum2, Lrpprc, Gatm, Hspa4, Higd2a, Rab6a, Rbbp7, Rtl8a, Eif5, Folr1, Cd63, S100a16, Ak3, Crtap, S100a4, Zfand6, Atp2b1, Cox5a, Calm3, Tubb4b,
Mtarc2, Pip4k2c, Zfp36l2, Cxcl12, Slc7a7, Sdhb, Dnajc9, Ndufb5, Gstp1, Neu1, Tagln2, Bex3, Hmgb2, Cyp4a8, Slco1a8, Anapc11, Lig1, Ctsl, Spp2, Glul, Nr1h4, Cisd3, Mrfap1, Puf60, Swi5,
Ppp2r1b, Rin2, Gsta2, Klf6, Larp4b, Tsc22d1, Zfp36

Down-regulated or lower (293):
Cryab, Nedd4l, Cdc50a, Slc25a30, Acadm, Acaa2, Mpc1, Hspe1, Atp1b1, Cltc, Ppp1cb, Dao, H1f0, Anpep, Apoo, Tln2, Slc38a3, Rbp1, Pxmp2, Stt3b, Vdac3, Cela1, Mpdu1, Ubr5, Grem1,
Pitpnb, Cpeb4, Pi4ka, Tardbp, Hmga2, Cox7b, Slc37a4, Samm50, Lamtor2, Timm8a1, G6pc1, Tbc1d14, Slc7a12, Ncbp1, G6pd, Psmb4, Map3k12, Smpd1, Slc12a7, Tmem223, Nlgn2, Smad5, Vdac2, Sult1c2a, Kmo,
Ppp1r1a, Rfk, Isca1, UGT1A6, Rbm39, Prodh2, Rnh1, Slc4a4, Tceal9, Pfdn2, Pgk1, Tmed2, Myh9, Tff3, Znrf1, Trpm7, Fst, Irf2bpl, Ahcy, Rarres2, Ptpn18, Ndufa5, Rps17, Sar1b, Rbis,
Dync1i2, Slc39a8, Fxyd2, Uqcc2, Prkra, Mgp, Wls, Flna, Rnf19a, Acp5, Fahd2a, Slc3a1, Etnk1, Faap24, Klc1, Vegfa, Chchd3, Crym, Dusp3, Ldhal1, Bsg, Egf, Ptger3, Fkbp5, Nudt4,
Acadvl, Washc3, Rab17, Psma5, Rps6, LOC685548, Ephx1, Abca2, Ndufv2, Pmpca, Ctsh, Oplah, Cdo1, Slc22a2, Washc5, Pxmp4, Churc1, Bpgm, Eif4e, Ndrg1, Snn, Aspg, Pecr, Popdc2, Nedd8,
Commd9, Hacl1, Urod, Coq8b, Chpt1, Slc2a5, Rida, Rpl10a, Canx, Adi1, Tbca, Aqp7, Tacr1, Kcna2, Anxa5, Dhrs11, Fth1, Mrpl16, Selenof, Dars1, Mgat3, Nme2, Ivd, Fahd1, LOC302085,
Itm2c, Mgst1, Grpel1, Psma4, Gsta3, Ndufb10, Gpx3, Hnmt, Atp6v0e2, Atp5mf, Sephs1, Mpst, Mrps30, Haao, Tln1, Dio1, Spp1, Scoc, Nlrp6, Slc38a2, Cubn, Tagln, Ostf1, Myo9b, Klf15,
Pkp4, Nr0b2, Ppp1r1b, Cltrn, Decr1, Rpl23, Tpp1, Khk, Acadl, Gsap, Comt, Tfam, Umod, Enpep, Tnfrsf11b, Rap1gap, Hdip1, Clcnka, Sod1, Ndufb7, Rpsa, Esd, Hexa, Dnaja2, Odc1,
Mrpl18, Lyz2, Alas2, Tgoln2, Rfx7, Hspa5, Tmem14c, Rpl32, Cdhr5, Ccni, Gprc5c, LOC103690178, Dstn, Nnt, Hnrnpk, Espn, Echdc1, Trappc6a, Ppp2cb, Clcc1, Rps10, Pccb, Cyp2e1, Mgat4b, Ibsp,
Pttg1ip, Nit2, Med20, Gclm, Ndufb8, Pnpla2, Cbs, Rps20, C13h1orf116, Luc7l2, Rrp7a, Lage3, Pklr, Serp1, Rps5, Rnf128, Uso1, Hadhb, Khdc4, Rack1, Ehhadh, Mgll, Slc22a12, Amfr, Nherf1,
Hao2, Itgb1, Pck1, Defb1, Tsc22d3, Trak1, Crocc, Coa5, Cox10, Mrpl17, Ubqln1, Tnfsf12, Prss8, Gbe1, Macroh2a1, Polr2c, Lrp2, Cr1l, Rac1, Psmd2, Ddc, Rhoa, Atp5f1d, Ppfibp1, Upb1,
Acat1, Babam2, Golga7, Msrb1, Reck, Acy1, Dpp4, Chd1l, Uqcrh, Rnf5, Atp5mc1, Igfbp5, Rps11, Mogs, Prph, Mpnd, Mrps35, Marchf6
